Organism: Homo sapiens
Source: Harmonizome dataset Tahoe Therapeutics Tahoe 100M Perturbation Atlas
Set type: drug perturbation
Association: gene-drug perturbation associations by differential expression of gene following drug perturbation
Measurement: gene expression by RNA-seq

Increased expression (100):
- HSP90AB1 (heat shock protein 90 alpha family class B member 1)
- MCL1 (MCL1 apoptosis regulator, BCL2 family member)
- EEF2 (eukaryotic translation elongation factor 2)
- INTS6 (integrator complex subunit 6)
- ERRFI1 (ERBB receptor feedback inhibitor 1)
- PABPC1 (poly(A) binding protein cytoplasmic 1)
- APLP2 (amyloid beta precursor like protein 2)
- LOC112694756 (uncharaterized LOC112694756)
- EIF2S2 (eukaryotic translation initiation factor 2 subunit beta)
- HSPA5 (heat shock protein family A (Hsp70) member 5)
- CPNE1 (copine 1)
- PICALM (phosphatidylinositol binding clathrin assembly protein)
- DGKD (diacylglycerol kinase delta)
- GOLGB1 (golgin B1)
- NPTN (neuroplastin)
- ZSWIM6 (zinc finger SWIM-type containing 6)
- GOLGA2 (golgin A2)
- ARL15 (ARF like GTPase 15)
- NPM1 (nucleophosmin 1)
- ARID4B (AT-rich interaction domain 4B)
- ACBD3 (acyl-CoA binding domain containing 3)
- PLEC (plectin)
- COG6 (component of oligomeric golgi complex 6)
- HNRNPH1 (heterogeneous nuclear ribonucleoprotein H1)
- CALU (calumenin)
- AARS1 (alanyl-tRNA synthetase 1)
- FAM114A1 (family with sequence similarity 114 member A1)
- RPL23 (ribosomal protein L23)
- MPP2 (MAGUK p55 scaffold protein 2)
- MBNL2 (muscleblind like splicing regulator 2)
- KIF1B (kinesin family member 1B)
- DHX29 (DExH-box helicase 29)
- RPL3 (ribosomal protein L3)
- ARHGAP5 (Rho GTPase activating protein 5)
- SND1 (staphylococcal nuclease and tudor domain containing 1)
- EXT1 (exostosin glycosyltransferase 1)
- NEDD4 (NEDD4 E3 ubiquitin protein ligase)
- XPC (XPC complex subunit, DNA damage recognition and repair factor)
- EIF1 (eukaryotic translation initiation factor 1)
- ARIH1 (ariadne RBR E3 ubiquitin protein ligase 1)
- YBX1 (Y-box binding protein 1)
- MDGA2 (MAM domain containing glycosylphosphatidylinositol anchor 2)
- CHD1 (chromodomain helicase DNA binding protein 1)
- MORF4L2 (mortality factor 4 like 2)
- CEP192 (centrosomal protein 192)
- COG5 (component of oligomeric golgi complex 5)
- ERO1B (endoplasmic reticulum oxidoreductase 1 beta)
- ZNF451 (zinc finger protein 451)
- CLIP1 (CAP-Gly domain containing linker protein 1)
- HNRNPA2B1 (heterogeneous nuclear ribonucleoprotein A2/B1)
- PNN (pinin, desmosome associated protein)
- NABP1 (nucleic acid binding protein 1)
- R3HDM2 (R3H domain containing 2)
- ASPH (aspartate beta-hydroxylase)
- MYH9 (myosin heavy chain 9)
- SDCCAG8 (SHH signaling and ciliogenesis regulator SDCCAG8)
- BCL9L (BCL9 like)
- CRTAP (cartilage associated protein)
- HNRNPM (heterogeneous nuclear ribonucleoprotein M)
- FANCC (FA complementation group C)
- PCMTD1 (protein-L-isoaspartate (D-aspartate) O-methyltransferase domain containing 1)
- NALF1 (NALCN channel auxiliary factor 1)
- NAA50 (N-alpha-acetyltransferase 50, NatE catalytic subunit)
- SBDS (SBDS ribosome maturation factor)
- SENP1 (SUMO specific peptidase 1)
- PDXDC1 (pyridoxal dependent decarboxylase domain containing 1)
- TAOK1 (TAO kinase 1)
- SFSWAP (splicing factor SWAP)
- SRRM2 (serine/arginine repetitive matrix 2)
- GAK (cyclin G associated kinase)
- CDPF1 (cysteine rich DPF motif domain containing 1)
- RO60 (Ro60, Y RNA binding protein)
- MELTF (melanotransferrin)
- CARD16 (caspase recruitment domain family member 16)
- LRPPRC (leucine rich pentatricopeptide repeat containing)
- FBXL5 (F-box and leucine rich repeat protein 5)
- TULP3 (TUB like protein 3)
- HNRNPA1 (heterogeneous nuclear ribonucleoprotein A1)
- TOMM70 (translocase of outer mitochondrial membrane 70)
- AP1G1 (adaptor related protein complex 1 subunit gamma 1)
- IFI16 (interferon gamma inducible protein 16)
- MAFK (MAF bZIP transcription factor K)
- SELENOI (selenoprotein I)
- CCNL1 (cyclin L1)
- DBF4B (DBF4B-CDC7 kinase regulatory subunit)
- COPB1 (coat protein complex I subunit beta 1)
- ROCK1 (Rho associated coiled-coil containing protein kinase 1)
- TPD52L2 (TPD52 like 2)
- HSPD1 (heat shock protein family D (Hsp60) member 1)
- RPL9 (ribosomal protein L9)
- CIP2A (cellular inhibitor of PP2A)
- CREM (cAMP responsive element modulator)
- SYF2 (SYF2 pre-mRNA splicing factor)
- SPATS2 (spermatogenesis associated serine rich 2)
- SLFN11 (schlafen family member 11)
- TOGARAM1 (TOG array regulator of axonemal microtubules 1)
- HMMR (hyaluronan mediated motility receptor)
- ERGIC3 (ERGIC and golgi 3)
- PTEN (phosphatase and tensin homolog)
- UBR4 (ubiquitin protein ligase E3 component n-recognin 4)

Decreased expression (100):
- GAPDH (glyceraldehyde-3-phosphate dehydrogenase)
- FNDC3B (fibronectin type III domain containing 3B)
- VIM (vimentin)
- TMSB10 (thymosin beta 10)
- LDHA (lactate dehydrogenase A)
- PRKCA (protein kinase C alpha)
- ERC2 (ELKS/RAB6-interacting/CAST family member 2)
- CD44 (CD44 molecule (IN blood group))
- PLOD2 (procollagen-lysine,2-oxoglutarate 5-dioxygenase 2)
- PTMA (prothymosin alpha)
- TRIO (trio Rho guanine nucleotide exchange factor)
- ERO1A (endoplasmic reticulum oxidoreductase 1 alpha)
- ANXA2 (annexin A2)
- IER3 (immediate early response 3)
- PKM (pyruvate kinase M1/2)
- SVIL (supervillin)
- AHNAK (AHNAK nucleoprotein)
- FMNL2 (formin like 2)
- DERA (deoxyribose-phosphate aldolase)
- YBX3 (Y-box binding protein 3)
- TPT1 (tumor protein, translationally-controlled 1)
- HMGA2 (high mobility group AT-hook 2)
- MAP3K2 (mitogen-activated protein kinase kinase kinase 2)
- ZC3HAV1 (zinc finger CCCH-type containing, antiviral 1)
- NAV2 (neuron navigator 2)
- ZBTB20 (zinc finger and BTB domain containing 20)
- DST (dystonin)
- PTK2 (protein tyrosine kinase 2)
- IGF2 (insulin like growth factor 2)
- RBM39 (RNA binding motif protein 39)
- ASAP1 (ArfGAP with SH3 domain, ankyrin repeat and PH domain 1)
- JAK1 (Janus kinase 1)
- TAS2R14 (taste 2 receptor member 14)
- PARD3 (par-3 family cell polarity regulator)
- SPOCK1 (SPARC (osteonectin), cwcv and kazal like domains proteoglycan 1)
- CNOT2 (CCR4-NOT transcription complex subunit 2)
- KCNMA1 (potassium calcium-activated channel subfamily M alpha 1)
- SPAG9 (sperm associated antigen 9)
- SYNE2 (spectrin repeat containing nuclear envelope protein 2)
- HSP90AA1 (heat shock protein 90 alpha family class A member 1)
- ATXN1 (ataxin 1)
- NCOR1 (nuclear receptor corepressor 1)
- SMYD3 (SET and MYND domain containing 3)
- PITPNC1 (phosphatidylinositol transfer protein cytoplasmic 1)
- IGF2BP2 (insulin like growth factor 2 mRNA binding protein 2)
- AGAP1 (ArfGAP with GTPase domain, ankyrin repeat and PH domain 1)
- BASP1 (brain abundant membrane attached signal protein 1)
- DEK (DEK proto-oncogene)
- VCL (vinculin)
- NR3C1 (nuclear receptor subfamily 3 group C member 1)
- MARCKS (myristoylated alanine rich protein kinase C substrate)
- FMN1 (formin 1)
- ZMYND8 (zinc finger MYND-type containing 8)
- RIGI (RNA sensor RIG-I)
- GBE1 (1,4-alpha-glucan branching enzyme 1)
- PNISR (PNN interacting serine and arginine rich protein)
- LPP (LIM domain containing preferred translocation partner in lipoma)
- ATF7IP (activating transcription factor 7 interacting protein)
- POTEF (POTE ankyrin domain family member F)
- ERCC6L2 (ERCC excision repair 6 like 2)
- PRRC2B (proline rich coiled-coil 2B)
- IGF2BP3 (insulin like growth factor 2 mRNA binding protein 3)
- BBX (BBX high mobility group box domain containing)
- IMMP2L (inner mitochondrial membrane peptidase subunit 2)
- FTH1 (ferritin heavy chain 1)
- PRR16 (proline rich 16)
- IL6ST (interleukin 6 cytokine family signal transducer)
- FLNB (filamin B)
- OGA (O-GlcNAcase)
- MAP4K4 (mitogen-activated protein kinase kinase kinase kinase 4)
- ANGPTL4 (angiopoietin like 4)
- MAP3K5 (mitogen-activated protein kinase kinase kinase 5)
- LARP1 (La ribonucleoprotein 1, translational regulator)
- GNAQ (G protein subunit alpha q)
- SMURF2 (SMAD specific E3 ubiquitin protein ligase 2)
- TOP2A (DNA topoisomerase II alpha)
- MTHFD1L (methylenetetrahydrofolate dehydrogenase (NADP+ dependent) 1 like)
- ITGA2 (integrin subunit alpha 2)
- PMEPA1 (prostate transmembrane protein, androgen induced 1)
- CANX (calnexin)
- SLC38A2 (solute carrier family 38 member 2)
- NCOA6 (nuclear receptor coactivator 6)
- MARCHF6 (membrane associated ring-CH-type finger 6)
- TCF12 (transcription factor 12)
- CYTH1 (cytohesin 1)
- ESYT2 (extended synaptotagmin 2)
- MAP1B (microtubule associated protein 1B)
- RORA (RAR related orphan receptor A)
- RBPJ (recombination signal binding protein for immunoglobulin kappa J region)
- PFN1 (profilin 1)
- DDX5 (DEAD-box helicase 5)
- COL5A1 (collagen type V alpha 1 chain)
- SEMA3A (semaphorin 3A)
- NIPBL (NIPBL cohesin loading factor)
- RNF145 (ring finger protein 145)
- RTN4 (reticulon 4)
- HLA-A (major histocompatibility complex, class I, A)
- ERBIN (erbb2 interacting protein)
- KHDRBS1 (KH RNA binding domain containing, signal transduction associated 1)
- PHIP (PHIP subunit of CUL4-Ring ligase complex)

Gene list: Meloxicam_SW 1271
Meloxicam perturbation in SW 1271 cell line (Tahoe Therapeutics)
